Organism: Homo sapiens
Source: Enrichr library LINCS L1000 Chem Pert
Set type: genes differentially expressed after treatment with a drug or compound
Resource: https://clue.io/

Up-regulated or higher (40):
- ITFG2 (integrin alpha FG-GAP repeat containing 2)
- CFH (complement factor H)
- BAHCC1 (BAH domain and coiled-coil containing 1)
- SH3BP5 (SH3 domain binding protein 5)
- ACVR1 (activin A receptor type 1)
- CRBN (cereblon)
- ENTPD4 (ectonucleoside triphosphate diphosphohydrolase 4)
- CNPY2 (canopy FGF signaling regulator 2)
- NOP14-AS1 (NOP14 antisense RNA 1)
- DUSP14 (dual specificity phosphatase 14)
- BMAL1 (basic helix-loop-helix ARNT like 1)
- CCKAR (cholecystokinin A receptor)
- DKFZP434A062 (uncharacterized LOC26102)
- AHCYL2 (adenosylhomocysteinase like 2)
- TNFRSF11B (TNF receptor superfamily member 11b)
- CARD8 (caspase recruitment domain family member 8)
- CEP85 (centrosomal protein 85)
- ZNF83 (zinc finger protein 83)
- DEXI (Dexi homolog)
- ATF7IP (activating transcription factor 7 interacting protein)
- ABCC5 (ATP binding cassette subfamily C member 5)
- BIRC3 (baculoviral IAP repeat containing 3)
- UCP3 (uncoupling protein 3)
- BTF3P11 (basic transcription factor 3 pseudogene 11)
- CYP2A7 (cytochrome P450 family 2 subfamily A member 7)
- HSPH1 (heat shock protein family H (Hsp110) member 1)
- NSUN6 (NOP2/Sun RNA methyltransferase 6)
- IGHM (immunoglobulin heavy constant mu)
- DYRK1B (dual specificity tyrosine phosphorylation regulated kinase 1B)
- EXO5 (exonuclease 5)
- DPM3 (dolichyl-phosphate mannosyltransferase subunit 3, regulatory)
- HLA-DRA (major histocompatibility complex, class II, DR alpha)
- CAPG (capping actin protein, gelsolin like)
- ADCYAP1 (adenylate cyclase activating polypeptide 1)
- ZNF862 (zinc finger protein 862)
- RFX1 (regulatory factor X1)
- KRT31 (keratin 31)
- HEG1 (heart development protein with EGF like domains 1)
- CHMP1B (charged multivesicular body protein 1B)
- PRPF18 (pre-mRNA processing factor 18)

Down-regulated or lower (27):
CLEC7A, EIF5A, GMNN, CAPN6, NAXD, LRP10, PLEKHH3, CTSD, MSX1, ADAP1, DSG2, DUSP26, APOA1, NOTCH1, TSPAN6, CD24, RNPS1, ARHGAP33, CA12, HBB, HHEX, JMJD7, DUSP1, ADAMTS7, AOX1,
CTSE, CCNB2

Set: CPC009 MCF7 6H-flunisolide-10.0
